# CRCGN012_HEPG2_24H:P24

Organism: Homo sapiens
Source: Harmonizome dataset Carcinogenome Chemical Perturbation Carcinogenicity Signatures
Set type: small molecule perturbation
Association: gene-small molecule perturbation associations by differential expression of gene following small molecule perturbation
Measurement: gene expression by L1000 assay

diallyl phthalate 1.23 um perturbation at 24 h in HEPG2 (Carcinogenome)

Increased expression (20):
RPP38, P4HTM, EVL, INPP4B, PRR15L, CHN1, KCNK1, ABCC5, E2F2, PTK2, C2CD5, CCNF, ATP11B, CIAO3, VAV3, DHX29, GLT8D1, NSDHL, CDK6, CCL2

Decreased expression (14):
- VAT1 (vesicle amine transport 1)
- EGF (epidermal growth factor)
- ZNF586 (zinc finger protein 586)
- CCNB2 (cyclin B2)
- CASP7 (caspase 7)
- CDC20 (cell division cycle 20)
- ST6GALNAC2 (ST6 N-acetylgalactosaminide alpha-2,6-sialyltransferase 2)
- ARID5B (AT-rich interaction domain 5B)
- PLEKHJ1 (pleckstrin homology domain containing J1)
- CHMP4B (charged multivesicular body protein 4B)
- ITFG1 (integrin alpha FG-GAP repeat containing 1)
- PDLIM1 (PDZ and LIM domain 1)
- NGRN (neugrin, neurite outgrowth associated)
- MVP (major vault protein)
